Set: PTP4A3
Species: Homo sapiens
Database: Harmonizome dataset CM4AI KOLF21J CRISPRi Gene Perturbation Atlas
Description: protein tyrosine phosphatase type IVA, member 3. This gene encodes a member of the protein-tyrosine phosphatase family. Protein tyrosine phosphatases are cell signaling molecules that play regulatory roles in a variety of cellular processes. Studies of this class of protein tyrosine phosphatase in mice demonstrates that they are prenylated in vivo, suggesting their association with cell plasma membrane. The encoded protein may enhance cell proliferation, and overexpression of this gene has been implicated in tumor metastasis. Alternative splicing results in multiple transcript variants. [provided by RefSeq, Jul 2013] (NCBI Entrez Gene Database, 11156)
Set type: gene perturbation
Association: gene-gene perturbation associations by differential expression of gene A following perturbation of gene B
Measurement: gene expression by RNA-seq

Increased expression (213):
SACS ACTL10 CPNE7 P2RY6 HNF4A COL19A1 PIGZ FER1L6 HRH1 INHBB CD93 FOXD1 PCDHA7 GDA HCN2 PTP4A1 FCER2 EDAR TRIM60 SNX27 C4orf17 TFPI ARL5C OR1F1 CEMP1
FGF23 C1orf53 TMEM151A SH2D6 CCDC63 GSTM5 GJB5 GJB1 RSPH4A OR2J2 PAX5 SLC15A5 DGAT2L6 SLC35G5 PCDHB7 SLC26A9 ANKRD22 SMAP2 SPINK2 CAMP PGAM4 ENOPH1 DCAF4L1 OR1A1 NDST4
TBR1 ACKR5 CCN5 SMIM38 FYB1 CCDC9B SEPTIN14 HAO2 PLG BANP CLDN14 PNLIPRP3 EOLA1 CCDC198 ANKRD40CL SPMIP10 SPMIP9 CIMAP1A TBC1D3I MTNAP1 IQCN CCNP DEFB131B CFAP141 BNIP5
HTRA4 C1QTNF9B ADRB1 ATP2B3 ZNF512B S100B CCR3 CDK5R2 GJD4 ARMS2 GDF10 SPATA31G1 ZNF575 NR0B2 TACR2 GTSF1 TMEM190 ZNF441 GATA6 KL PXDC1 NPIPB8 LRRC71 FAM131C FMR1NB
PTH STXBP5 MLC1 CASS4 CDCA7L NPIPB15 NACA2 SLA2 DNAJB13 KCNA6 ANKRD6 CDC20B POF1B RAD51AP2 ABHD17B HSF4 OR56B1 CHRM4 POTEI PPEF2 CARNS1 NUTM2G C9orf57 SLC24A5 KMO
HSPB9 SPRN TNR LAIR2 ANKRD55 CCL4L2 CTSW CTSS CTSF ALDH3A1 NKX6-1 SERPINB2 GDPGP1 SLC36A2 GOLGA8K ZGLP1 SLC4A1 DCAF5 NT5DC2 KCNF1 CDH10 CLEC4G RSPH10B ENTPD3 LMOD2
DSC1 TIPE2 FBXO40 GOLGA8R C6orf58 CRIP1 F2 S100A2 NPIPA8 WNT8B MUC20 AADACL2 DIO3 TAS2R13 BMP5 ATP1A4 KHDC3L NEU3 MFAP5 SPINT3 ARHGEF15 UNC45B SUSD2 PTGFR UBE2U
CYP4F12 B3GALT2 FAM221B CYP27B1 VWC2L SETD2 DSPP MNX1 ASCL2 HEPN1 TMEM88 GCSAML HEPACAM BPIFC TLDC2 KCNU1 CD8B NDUFAF6 HMX1 C1GALT1C1L MYL4 C4BPA NKPD1 NRL GPRASP2
HECA NT5C3B GDF11 NECAB2 OXCT2 NT5E NCKAP1 LRGUK ARL5A RRP8 NEURL1 ADORA2A PGBD2

Decreased expression (99):
- TMA7B (translation machinery associated 7 homolog B)
- IMMT (inner membrane mitochondrial protein)
- ASF1B (anti-silencing function 1B histone chaperone)
- PRICKLE4 (prickle planar cell polarity protein 4)
- NME8 (NME/NM23 family member 8)
- SLC16A6 (solute carrier family 16 member 6)
- CD300A (CD300a molecule)
- PRX (periaxin)
- ADH1A (alcohol dehydrogenase 1A (class I), alpha polypeptide)
- NEU4 (neuraminidase 4)
- SFXN4 (sideroflexin 4)
- SLC20A2 (solute carrier family 20 member 2)
- MYCT1 (MYC target 1)
- GNAT2 (G protein subunit alpha transducin 2)
- SHROOM1 (shroom family member 1)
- KLHDC8B (kelch domain containing 8B)
- LTBR (lymphotoxin beta receptor)
- CD36 (CD36 molecule (CD36 blood group))
- KIRREL2 (kirre like nephrin family adhesion molecule 2)
- NARF (nuclear prelamin A recognition factor)
- MARCHF4 (membrane associated ring-CH-type finger 4)
- GCNA (germ cell nuclear acidic peptidase)
- TMEM269 (transmembrane protein 269)
- ALKAL1 (ALK and LTK ligand 1)
- MISP3 (MISP family member 3)
- FMO3 (flavin containing dimethylaniline monoxygenase 3)
- PIRT (phosphoinositide interacting regulator of transient receptor potential channels)
- GCSAM (germinal center associated signaling and motility)
- KAT6B (lysine acetyltransferase 6B)
- CNOT11 (CCR4-NOT transcription complex subunit 11)
- CDKL4 (cyclin dependent kinase like 4)
- CSF1 (colony stimulating factor 1)
- GLIPR1L2 (GLIPR1 like 2)
- C1QL1 (complement C1q like 1)
- APOBEC4 (apolipoprotein B mRNA editing enzyme catalytic polypeptide like 4)
- ADGRG1 (adhesion G protein-coupled receptor G1)
- FLT3LG (fms related receptor tyrosine kinase 3 ligand)
- MMRN2 (multimerin 2)
- NFKB1 (nuclear factor kappa B subunit 1)
- CYBA (cytochrome b-245 alpha chain)
- CCDC27 (coiled-coil domain containing 27)
- PCDHGB7 (protocadherin gamma subfamily B, 7)
- ARHGAP27 (Rho GTPase activating protein 27)
- NAT2 (N-acetyltransferase 2)
- ZNF546 (zinc finger protein 546)
- TIGD3 (tigger transposable element derived 3)
- AGER (advanced glycosylation end-product specific receptor)
- TMEM61 (transmembrane protein 61)
- LAIR1 (leukocyte associated immunoglobulin like receptor 1)
- IGSF5 (immunoglobulin superfamily member 5)
- FGR (FGR proto-oncogene, Src family tyrosine kinase)
- EXT1 (exostosin glycosyltransferase 1)
- MSRA (methionine sulfoxide reductase A)
- ANP32A (acidic nuclear phosphoprotein 32 family member A)
- SH3GLB2 (SH3 domain containing GRB2 like, endophilin B2)
- TMEM54 (transmembrane protein 54)
- NTSR1 (neurotensin receptor 1)
- CYFIP2 (cytoplasmic FMR1 interacting protein 2)
- CCNA2 (cyclin A2)
- GLT8D2 (glycosyltransferase 8 domain containing 2)
- DENND2C (DENN domain containing 2C)
- CAMTA2 (calmodulin binding transcription activator 2)
- ADRA2A (adrenoceptor alpha 2A)
- AHSG (alpha 2-HS glycoprotein)
- NR1D1 (nuclear receptor subfamily 1 group D member 1)
- PDGFD (platelet derived growth factor D)
- EIF3G (eukaryotic translation initiation factor 3 subunit G)
- BATF2 (basic leucine zipper ATF-like transcription factor 2)
- SCN3B (sodium voltage-gated channel beta subunit 3)
- KRT18 (keratin 18)
- NUDT14 (nudix hydrolase 14)
- MALL (mal, T cell differentiation protein like)
- ZNF774 (zinc finger protein 774)
- SETD3 (SET domain containing 3, actin N3(tau)-histidine methyltransferase)
- EIF5A (eukaryotic translation initiation factor 5A)
- RAB6B (RAB6B, member RAS oncogene family)
- CFAP410 (cilia and flagella associated protein 410)
- EFNA3 (ephrin A3)
- FDXACB1 (ferredoxin-fold anticodon binding domain containing 1)
- TUBG1 (tubulin gamma 1)
- TMEM158 (transmembrane protein 158)
- EPHX3 (epoxide hydrolase 3)
- ZNF430 (zinc finger protein 430)
- FGF13 (fibroblast growth factor 13)
- TUBB4B (tubulin beta 4B class IVb)
- SLC35B3 (solute carrier family 35 member B3)
- PGAM5 (PGAM family member 5, mitochondrial serine/threonine protein phosphatase)
- LEAP2 (liver enriched antimicrobial peptide 2)
- MRPL20 (mitochondrial ribosomal protein L20)
- GAPDH (glyceraldehyde-3-phosphate dehydrogenase)
- KIF1A (kinesin family member 1A)
- SH2B2 (SH2B adaptor protein 2)
- MTHFD1L (methylenetetrahydrofolate dehydrogenase (NADP+ dependent) 1 like)
- SOX7 (SRY-box transcription factor 7)
- SLC5A9 (solute carrier family 5 member 9)
- SLC44A4 (solute carrier family 44 member 4)
- CCDC183 (coiled-coil domain containing 183)
- NKD2 (NKD inhibitor of Wnt signaling pathway 2)
- H2BC8 (H2B clustered histone 8)
